Gene list: LJP005 PC3 24H-AZD-6482-10
Species: Homo sapiens
Database: Enrichr library LINCS L1000 Chem Pert
Set type: genes differentially expressed after treatment with a drug or compound
Resource: https://clue.io/

Up-regulated or higher (75):
- TNFRSF21 (TNF receptor superfamily member 21)
- CLIC5 (CLIC family member 5)
- TAC1 (tachykinin precursor 1)
- NEAT1 (nuclear paraspeckle assembly transcript 1)
- PRUNE2 (prune homolog 2 with BCH domain)
- ITGB5 (integrin subunit beta 5)
- TRAK1 (trafficking kinesin protein 1)
- HSD17B11 (hydroxysteroid 17-beta dehydrogenase 11)
- AUTS2 (activator of transcription and developmental regulator AUTS2)
- ERBB3 (erb-b2 receptor tyrosine kinase 3)
- PLSCR4 (phospholipid scramblase 4)
- TSPAN13 (tetraspanin 13)
- ATP9A (ATPase phospholipid transporting 9A)
- IQGAP2 (IQ motif containing GTPase activating protein 2)
- S100P (S100 calcium binding protein P)
- EIF4B (eukaryotic translation initiation factor 4B)
- GATA2 (GATA binding protein 2)
- ST6GALNAC2 (ST6 N-acetylgalactosaminide alpha-2,6-sialyltransferase 2)
- VNN1 (vanin 1)
- MEIS1 (Meis homeobox 1)
- SQSTM1 (sequestosome 1)
- MOAP1 (modulator of apoptosis 1)
- FXYD3 (FXYD domain containing ion transport regulator 3)
- TMT1A (thiol methyltransferase 1A)
- MEG3 (maternally expressed 3)
- LDOC1 (LDOC1 regulator of NFKB signaling)
- FEZ2 (fasciculation and elongation protein zeta 2)
- CPT1A (carnitine palmitoyltransferase 1A)
- MLPH (melanophilin)
- USP6NL (USP6 N-terminal like)
- MFAP5 (microfibril associated protein 5)
- MAFF (MAF bZIP transcription factor F)
- TNS1 (tensin 1)
- KRT18 (keratin 18)
- TXNIP (thioredoxin interacting protein)
- RBM47 (RNA binding motif protein 47)
- CYP4B1 (cytochrome P450 family 4 subfamily B member 1)
- GATA3 (GATA binding protein 3)
- ABCG1 (ATP binding cassette subfamily G member 1)
- PCK1 (phosphoenolpyruvate carboxykinase 1)
- PRSS23 (serine protease 23)
- KCTD12 (potassium channel tetramerization domain containing 12)
- IFI27 (interferon alpha inducible protein 27)
- NET1 (neuroepithelial cell transforming 1)
- CEACAM6 (CEA cell adhesion molecule 6)
- MAF (MAF bZIP transcription factor)
- MUC16 (mucin 16, cell surface associated)
- IGFBP7 (insulin like growth factor binding protein 7)
- LGALS4 (galectin 4)
- KRT19 (keratin 19)
- LGALS3BP (galectin 3 binding protein)
- SPRY1 (sprouty RTK signaling antagonist 1)
- SLC2A10 (solute carrier family 2 member 10)
- DNAJC12 (DnaJ heat shock protein family (Hsp40) member C12)
- AGR2 (anterior gradient 2, protein disulphide isomerase family member)
- AGTR1 (angiotensin II receptor type 1)
- ALDH2 (aldehyde dehydrogenase 2 family member)
- CD55 (CD55 molecule (Cromer blood group))
- TNFAIP2 (TNF alpha induced protein 2)
- BCHE (butyrylcholinesterase)
- ITIH5 (inter-alpha-trypsin inhibitor heavy chain 5)
- CD36 (CD36 molecule (CD36 blood group))
- TSPAN3 (tetraspanin 3)
- ASS1 (argininosuccinate synthase 1)
- WT1 (WT1 transcription factor)
- SELENOP (selenoprotein P)
- KCNMA1 (potassium calcium-activated channel subfamily M alpha 1)
- ALDH1A1 (aldehyde dehydrogenase 1 family member A1)
- IRS2 (insulin receptor substrate 2)
- CYP3A5 (cytochrome P450 family 3 subfamily A member 5)
- CTSA (cathepsin A)
- COLEC12 (collectin subfamily member 12)
- PACSIN2 (protein kinase C and casein kinase substrate in neurons 2)
- STAB1 (stabilin 1)
- SCGB2A1 (secretoglobin family 2A member 1)

Down-regulated or lower (38):
ADM, AGT, AREG, BNIP3, CA2, CCNE2, CCR2, CDH3, CITED1, CXCR4, DBI, DDIT4, DPP4, EPB41L2, FAS, GINS2, GTPBP8, IL7R, LTF, MAD2L1, MAPKAPK3, MMP1, MMP12, NETO2, NTRK2,
OIP5, PPP2R3C, RGS10, S100A8, SCD, SLC7A11, SPAG4, SPP1, STEAP3, TMEM158, TMEM38B, TUBB6, TXNDC9
